Organism: Homo sapiens
Source: Enrichr library Sciplex Drug Perturbation Signatures 2025
Set type: genes differentially expressed after treatment with a drug or compound
Resource: https://jaspar.elixir.no/

Up-regulated or higher (499):
TNKS, CD63, CD81, CLIP1, CEP350, BAZ1B, MTR, ROCK1, ZNFX1, DHCR7, ZMAT4, TOR1AIP2, CUL2, ADIPOR2, SIGMAR1, STRBP, SEL1L, NT5DC2, SPECC1, TM4SF1, OPHN1, EEF2, CCT7, ATP5MJ, TOP2A,
SEC23IP, S100A4, LOXL2, STEAP3, NCAPD2, TOP6BL, RBM15, H2AZ2, DDX24, CHORDC1, ECHDC2, SCAI, TRIM13, BAZ2A, SNRPB, CREBBP, UQCC1, CORO1B, ZFAND3, RUFY1, KLF5, SHKBP1, MYBBP1A, ACADVL, CLTA,
DENND5B, NT5DC1, DENND1A, INF2, ATN1, PRP4K, RPS19, RPSA, NT5C3A, NIN, GAPDH, DNAJA1, COMMD1, DCAF5, RAD18, DDX56, POTEF, SLC3A2, PRPF40A, LUZP1, CXXC1, ADI1, COX6B1, R3HDM1, CCAR1,
CCNI, RAB10, AKR1B1, NSD3, PRC1, AKR1C2, PAICS, RBMS2, TMEM248, EGLN1, CHAF1A, PRPF38B, ERP44, CKAP4, SYTL2, CHCHD3, ATP2B1, JUP, XPO7, LSM14A, KDELR2, VEGFB, FLNA, CSDE1, PPP6R3,
RSF1, CLU, SPINT2, TPI1, CHD4, IL1R1, ELOC, SMYD3, USO1, TBCK, ADGRG6, NVL, FARS2, BIRC5, DNAJC1, AK1, ENO1, G3BP2, MYO19, TUBA1A, COPA, TLN1, GPX2, VPS18, LRRC58,
WAPL, TKT, IQSEC2, CSNK2A2, NENF, FTL, ECT2, MEGF9, FAM13B, MZT2B, ANXA1, SCARB1, KIF5B, PLOD2, DCBLD2, HIF1A, EPRS1, GNG12, NQO1, DBI, ZDHHC17, ZZZ3, ESYT2, USP37, DPM1,
IQCB1, PRKRIP1, EPS15, TM4SF20, MRFAP1, DMXL1, TTC27, GTF3C1, RPL15, LLGL2, ZNF438, SCD, VKORC1L1, PLIN3, ZDHHC13, TUBB, TMEM123, AHNAK, STIP1, PTMS, TTLL10, MTUS1, RYK, IL13RA1, YWHAB,
REST, CENPP, CREG1, CLASP2, SHMT1, APRT, EHMT1, SREBF2, CCDC88A, PRKD3, RNGTT, ZYG11B, PTPRJ, ZC3H7B, CALM1, TMPRSS4, RREB1, S100A6, ELF3, MED27, TTC9C, FLNB, NOTCH3, ANP32B, PPM1G,
UBL4A, ARHGAP24, EGFR, ZNF260, CDHR3, CCM2, KDM2A, U2SURP, OAZ1, SRSF10, HSP90AB1, CALD1, S100A10, RPL37A, GPS2, ZC3HAV1, TMED3, WDHD1, PDE4B, NPEPPS, MYOF, HARS1, WDR41, LHFPL2, UFD1,
EXOC6B, DNAJB6, PTMA, UBB, RNFT1, NCEH1, GSK3B, BSG, PSMD11, DSCAM, SGMS1, AKR1B10, CASK, COX6A1, RNF213, POLD2, PPP3CA, SYT1, BRCA1, PPM1B, ARL4C, RNPEP, LMNB1, CA5B, HEXD,
SLC25A5, TACC2, STXBP4, SEPTIN10, ANO5, MAVS, ANLN, CAVIN1, DYRK1A, LY6E, LARP1, H2AC6, AGO2, HNRNPA1, RNF220, ARPC3, KCMF1, NUCKS1, BPNT2, MED12, PPIB, SQLE, HSP90AA1, MUSK, PFN1,
UGDH, KPNB1, PTPRK, RPL12, CEACAM6, TXNRD2, WWTR1, RPL37, B4GALT5, SLC45A4, DDX27, MTG2, BPTF, AKAP6, USP9X, MRPS25, ABCB10, KRT8, USPL1, EIF4G1, CUEDC1, KATNBL1, CHD9, MCM6, PCYOX1,
RAB33B, COL5A2, PITPNA, PNN, PUM1, LOC112694756, TMSB10, EPHX1, KRT7, HP1BP3, PA2G4, GNAQ, MMS22L, RPL32, PRKDC, CCT4, ATP1B3, KTN1, CDK12, EIF1, FRMD5, GSTP1, AFF4, UBE2R2, TOM1L2,
FAM168A, NEIL3, FBXW11, ROCK2, BMAL2, KDELR1, PSMA1, POMP, ANXA2, FHIP2A, MRPS34, TACC1, SFPQ, UBTF, GOLM2, MBNL1, PPIG, PSMD1, FRA10AC1, SSH2, RABGAP1, HEXIM2, PIBF1, EMP1, KDM6A,
PROC, GINS4, SLC44A1, TULP3, VAMP2, AKR1C3, LRP8, TIMELESS, UCHL1, KIFBP, CENPF, ABHD12, SRPK1, SSRP1, SUDS3, KPNA1, PTBP1, CAP1, PGRMC1, GRAMD1B, PSMA7, LEPROTL1, SNX27, KDM5A, TPM2,
PDLIM1, DNMT1, UBC, TGFB1, LRP12, TMCC1, EIF5AL1, TXNL4A, RABEP1, MAP4, ZMYM4, LARS1, FOXK2, CAMK2D, GNPDA1, TOP2B, RPRD1A, TANGO6, OCIAD1, CACNA2D1, NRCAM, PLCE1, IRS2, PRR11, DSTN,
ATP1B1, HMGCS1, SLC35E1, HUWE1, SUMF2, PHKA1, EIF2A, DIAPH1, KAT6B, HECW1, PKM, IPO7, CRK, RPLP1, GRIN2B, SPTBN1, LMBRD1, GNB1, INTS6, ATAD2, CD151, MKI67, RPS23, PEX6, BARD1,
SFT2D2, PREPL, PIEZO1, TOPBP1, SLC35B4, SERF2, MSH2, RPL4, CPSF3, VPS72, DDX6, DNTTIP2, UQCC2, COG8, RPS17, SYNGR2, LMBR1, SOCS4, DGKG, RRM2, RELCH, BCAS1, POLR2L, KNL1, METTL15,
EMC8, HNRNPF, IGF2BP1, BMPR2, ARHGAP18, AP1B1, BLTP2, MYL6, TCERG1, MYRF, RTTN, SARS2, MGLL, PRRC2C, KIF21A, ECE1, TRAM2, AP1S3, EYA4, AKR1C1, MACF1, PRKAR2A, ZMYND11, ACTR2, IARS1,
DHX33, CNNM1, TRPC4AP, NUCB1, LDAH, KLHL5, KRT81, USP33, DIS3L, CLTC, PDIA6, CTSD, RCCD1, ARHGAP35, UHRF2, LONRF2, FIGN, EPB41L1, RAB8B, NRIP1, SRPK2, H1-10, XRCC5, TFCP2

Down-regulated or lower (499):
AAGAB, AATF, ABCA3, ABCC1, ABCC2, ABCC3, ABL1, ABL2, ABTB3, ACLY, ACSL3, ACTR3, ADAM17, ADGRE5, ADGRL2, AFF1, AGAP1, AGR2, AHCYL2, AKAP12, ALDH3B1, ANAPC5, ANK3, ANKIB1, ANKRD30A,
ANXA4, AOPEP, AP2A1, AP2A2, APBB2, APP, APPBP2, APTX, ARFGEF2, ARHGAP11B, ARHGAP26, ARHGEF28, ARID4B, ARIH1, ARL15, ARMH3, ASAP1, ASH1L, ASXL1, ATG10, ATOSA, ATP5MC2, ATP6AP2, ATXN3, ATXN7L1,
AUTS2, AVEN, B4GALT1, BABAM2, BCAR3, BCAS3, BICC1, BRAF, BRD4, BTBD7, CA12, CACNA1D, CALU, CAMK1D, CAMK2G, CANX, CARNMT1, CCDC14, CCDC91, CCDC92, CDC42BPA, CDC42SE2, CDK19, CDK8, CEP95,
CERS6, CLMN, CLNS1A, CMIP, CMSS1, CNTNAP3B, COA1, COMMD10, COP1, COPS3, COX8A, CRIM1, CRLS1, CSGALNACT1, CTDSPL, CTTN, CUL1, CUL5, CUX1, CYP24A1, DCAF6, DCP1A, DDX46, DDX52, DHRS3,
DHX29, DHX32, DIP2B, DIS3L2, DNM1, DOCK10, DOCK5, DOP1B, DSG2, DSPP, DUSP16, DYM, ECPAS, EFNA5, EFTUD2, EHBP1, EIF3A, EIF4B, EIF4G2, EML2, EML4, EP300, EPS8, ERBIN, ERC1,
ERC2, EVA1C, EXOC7, FA2H, FAF1, FAF2, FAM107B, FAM171A1, FAM222B, FAR1, FBXL17, FBXO11, FBXO21, FBXO28, FCGBP, FCHSD2, FGA, FGB, FGD6, FGFR1, FHIT, FHL2, FILIP1, FLVCR1, FN1,
FOSL2, FOXJ3, FOXP1, FSTL4, FUS, GABRB3, GART, GATAD2B, GCLC, GCNT2, GGNBP2, GLDC, GMDS, GNE, GOPC, GPATCH8, GPBP1L1, GPC6, GPCPD1, GRAMD1A, GRB10, GSE1, GSR, HDAC8, HDGFL3,
HM13, HMGN1, HNRNPC, HOMER2, HYOU1, IBTK, IGF1R, IGF2BP3, IGFBP3, IGSF1, IGSF11, IL6ST, IMMP2L, INO80, IQCJ-SCHIP1, IQGAP2, ITFG2, ITGB5, KANSL1, KHDC4, KIAA0319L, KIFC3, KMT2E, KSR1, KYNU,
LANCL1, LCLAT1, LDLR, LETM1, LGR4, LIMD1, LITAF, LMTK2, LONP2, LPAR1, LPGAT1, LRMDA, LRP10, LRRFIP1, LRRFIP2, LTBP4, LUC7L3, MAML3, MAP3K14, MAP3K5, MAP7, MAPK6, MAPK8, MBD5, MCU,
MDM2, MECP2, MED13L, MFGE8, MGST3, MICU1, MICU2, MIER1, MKLN1, MLXIP, MRTFA, MSI2, MTCH2, MTCL2, MTHFD1L, MUC5AC, MUC5B, MYO5C, MYO6, MYO9A, MZF1, NAA35, NAMPT, NBR1, NCKAP5,
NCOA2, NCOA3, NCOA7, NCOR1, NEB, NEDD4, NEO1, NFAT5, NFE2L2, NFIA, NINL, NLK, NOL10, NOP2, NOVA1, NR1D2, NRDC, NRG1, NSD2, NSRP1, NTN4, OLA1, OSBP, P4HA1, PALLD,
PAN3, PAPPA, PARD3, PARD3B, PATJ, PBX1, PCDH9, PCMTD1, PDE10A, PDE4D, PDE8A, PDK4, PDLIM5, PDS5A, PDZD8, PFKFB3, PHF21A, PHGDH, PHLPP1, PHYKPL, PKN1, PLCB1, PLCB4, PLEKHH2, PM20D1,
POLR2A, PPP2R2A, PPP2R2D, PPP4R1, PPP4R3A, PRAG1, PRKCA, PRTG, PSD3, PSEN1, PSMD13, PTBP3, PTDSS1, PTGR1, PTPRA, PTPRF, PTPRG, PTPRM, PUM2, PUS7, QTMAN, RAB2A, RAD54L2, RALGAPA1, RALGAPA2,
RALGAPB, RALY, RAP1GAP2, RARRES1, RARS1, RBBP8, RBFOX3, RBM20, RBM39, RBM41, RBM47, RC3H1, RCC1L, REEP3, RERE, RETREG3, RFX2, RHPN2, RILPL1, RIN2, RNASE1, RNF111, RNF145, RNF19A, RNF43,
RORA, RPH3AL, RPL10A, RPL23, RPL29, RPL38, RPRD2, RPS12, RPS16, RPS27A, RPS27L, RPS29, RPTOR, RRAS2, RRBP1, RRP12, RUSC2, SAMD4A, SAMD8, SCN9A, SDCCAG8, SEC11A, SEC61A1, SELENOS, SEMA4B,
SENP5, SERINC5, SETD5, SETDB1, SH3RF1, SHANK2, SHTN1, SIK2, SINHCAF, SIPA1L3, SKIL, SLC12A2, SLC22A23, SLC22A3, SLC23A1, SLC25A13, SLC25A37, SLC30A6, SLC35F3, SLC37A3, SLC39A11, SLF2, SLIT3, SLTM, SMAD2,
SMAD3, SMARCAD1, SMOC1, SNAP25, SNX1, SNX8, SPAG9, SPATA7, SPIDR, SPNS1, SPPL2A, SPRED2, SQSTM1, SRFBP1, SRRM2, SSR4, ST3GAL1, ST3GAL3, ST6GAL2, STAT5B, STXBP5, STYXL1, SUSD1, SYAP1, TAF1,
TALDO1, TAOK1, TBC1D22A, TBL1X, TCF12, TENT2, TFPI, TGFBI, TGFBR2, THSD4, TM9SF2, TMEM117, TMEM161B, TMEM164, TMEM245, TMEM51, TMOD3, TMTC2, TNFRSF10B, TNRC18, TNRC6B, TNS3, TP63, TPM1, TRA2A,
TRAK1, TRAM1, TRIM33, TRPM7, TRUB2, TSG101, TSPAN14, TTC17, TUBGCP5, UBA2, UBAP2, UBE2D2, UBE2H, UBE2L3, UBE3C, UGGT1, UIMC1, UNC13B, USP34, USP36, VCAN, VMP1, VPS13D, VPS35L, VRK2,
VSIG10, VWA8, WAC, WDR35, WDR44, WRN, WSB1, WWC1, WWOX, XBP1, XPR1, XRN2, YWHAE, YWHAQ, ZCCHC7, ZFC3H1, ZFP36L2, ZMIZ1, ZMYM2, ZMYND8, ZNF277, ZNF280D, ZNF346, ZNF609

Gene set: A549 TOREMIFENE CITRATE 100NM 24H
